# HCoV-EMC2012_3Hour_23631916_GSE45042

Organism: Homo sapiens
Source: Harmonizome dataset GEO Signatures of Differentially Expressed Genes for Viral Infections
Set type: virus perturbation
Association: gene-virus associations by differential expression of gene following viral infection
Measurement: gene expression by microarray

Increased expression (300):
ANKRD2 UQCRFS1 ADCK5 CTSB WDR18 SAMD12 ALPP ESS2 LOC729887 NUCB1 TCF25 SLC39A13 THUMPD1 MTHFD1L TPI1 ZNF341 HOXA3 C18orf32 PLAAT1 GTSF1 MTFMT PDCD5 SEMA6B EVI5 KXD1
DDX55 GAS2L3 SPDEF MAPKAPK2 GGA2 LY6G5C SOD3 MEX3D UBXN1 ZDHHC24 EIF1AD POLR1G DLAT ADM R3HCC1 EXOC7 SH2D2A SNAPC5 DYNC2I2 ATAD3A APOL1 PPM1N FOXC1 SLC2A14 SDCCAG8
CHAF1A SRSF2 ADSS1 ASB9 DENND6A RPL13P5 BRI3BP GJB3 EML4 PYCR2 DDX3Y RBMS1 WARS2 ACTR1A RUSC2 MAPK11 NACC1 DNAJC9 LONP1 SLC35A2 PES1 CYREN QSER1 SCAF4 ZC3H7B
BLM ZNF668 LMF2 GCSH SLC25A3 OIP5-AS1 MRPL34 NUDT14 DUX4L4 SNHG12 ANKRD36 TTC9B GFER LRATD2 TUBA1B LARP4 DDI2 CCDC144NL SARS1 NOP58 RBM12 TNFAIP2 ADAM8 RNFT2 TMEM145
AKR7A2P1 MTAP POLR3B PA2G4 ZNF799 CNOT10 CAPN10 GPIHBP1 DMAC2 UBE2L3 NAA20 NGEF RAB11FIP2 DDX51 SLC37A4 HMBS GUSB TGOLN2 NAE1 IL17RE MSH3 PYCARD LOC100507639 ASRGL1 POLR3H
HSF1 CCDC85C SARS2 NINJ1 OR10P1 OXSM EMILIN2 HDAC7 MCM8 HACL2 ZDHHC14 SNX11 DNAJC4 NME6 PELP1 SIRT3 DEF8 KLK14 CIB2 FBXL18 DDX28 GEMIN4 SAP30BP ZNF486 HYI
PABPN1 SSX2 PDRG1 NF2 MORF4 GNA12 CSNK1A1P1 PVRIG NKX2-1 TMEM191A BRCC3 PLXNB1 PLEKHF1 VEGFB C9orf78 RAD23A C3orf80 ISY1 EHD1 YY1 SCRN1 CELF6 XYLT2 POP1 NCAPD2
CDHR2 HMGB1 GYS1 RPS13 TMEM33 FAM174C PRB4 IPO9 CAMKK2 CTNNBIP1 MAP3K3 ZNHIT2 NUBP1 MTA1 FOXK2 GDF9 MYLK SLC2A4RG GPR153 MELTF-AS1 MAP6D1 GAK STAP2 SELENOO MTMR1
TNIP1 GPKOW AMD1 ZNF761 ZFR2 CEMP1 LOC388242 CUEDC1 PYCR3 PRELID2 TOMM40L NR2F1 TERF1 DGCR6 SUZ12 MANEAL RTL10 CHTF18 FNDC10 RNPEPL1 ZNF480 PRMT7 KLRG2 IL27RA SPECC1L
HLA-DRB1 MRPL54 ORC3 NLE1 BAD P2RX4 PXMP4 WFDC3 BOP1 NUP85 TNFRSF10B WDR45 TIMP2 THRA ENDOG CYP2R1 ZNF350 MDH1 CYCS PRDX6 DUX4 TMEM97 H3C1 TSLIG3A VAPB
ZNF667 JCHAIN HOMER3 RANBP3 CCDC86 DPP7 LOC100288893 TACO1 SPATA20 VDR CCND1 VSIG10L ILRUN GPC1 NPLOC4 AKIRIN2 PLEKHA1 ARL4C CHPF GINS2 CGREF1 CDCP1 INF2 PHLDB3 DEFB4A
MUC5B MUC3A RMND5B IRAK1 LCMT2 HSPG2 CLIP4 P2RY1 CNTNAP2 CRYBB2 AP2A1 H1-7 PBX4 PRRG4 DIPK1B FNDC5 MIDEAS CDV3 ACOT4 SFTPC LOC401010 NOP56 SGTA RPS12 NUP205

Decreased expression (300):
SYF2, RPS4X, KIF21A, UST, PICALM, NENF, ZBTB26, METTL2A, RABGEF1, PGRMC1, DCTN2, RRN3, LMBR1, TLK1, RCC1L, TAPT1, C6orf89, RAB4A, STXBP5, PPP3CB, RMND5A, POLR2J3, MAP2K3, TMED7, OSBPL2,
ZNF641, ATP6V1C1, AP3M1, C11orf71, ZNF24, CREBL2, SRSF1, TXNDC11, RPL10, CYB5R1, NUDT7, PDCD2, PROM2, BCCIP, CLCF1, CDC23, PCGF3, PSEN1, CSNK2A1, ELP4, MACC1, ZNF550, ELP3, JPT1, TTC23,
STK17B, C14orf119, NDFIP2, SENP7, SPICE1, TERF2IP, CIRBP, SORL1, C1orf216, QTRT2, ARHGAP5-AS1, ATG13, PCGF2, KIN, FIZ1, MTHFSD, MYO10, CSPP1, ABI1, MYLIP, TAGLN, HTATIP2, IL13RA1, COPG1, TMTC3,
MRPS22, EEF1B2, RAB2B, NDUFAF4, SPATS2, CDK10, CENPV, KDSR, LCN2, TMEM14B, NQO1, FAM199X, GCOM1, TMEM186, CUL7, DCUN1D1, PSAP, COG3, G2E3, SLC2A11, CASD1, ATG10, PLPP5, TTC9, GSTM3,
TRAK2, SRPK2, PIGW, ZNF264, NUCB2, DERL2, TYW1, CRYL1, NSMCE1, ATP7B, ZFAND3, ZNF134, CLEC2D, CISD1, MRPS9, ELK4, CLBA1, GTF2IRD2, SEC23B, POLR3D, LMBRD2, TOB2P1, NDUFS5, ARHGAP29, RFXAP,
BRI3, ABHD16A, PPP6C, SYNJ2BP, MYL6, AMN1, SLC41A3, STOM, UBA6, CLIC1, POU4F1, GNA13, SREK1IP1, POFUT2, TOP1MT, THADA, GPR107, C17orf58, TMED6, WSB2, NOD1, RRP15, NMNAT1, CYSTM1, PPIC,
PDCD4, SOCS5, BLOC1S6, LOC646719, RIDA, SSR1, HNRNPC, EXOC6B, ATXN2L, HPS4, GEMIN2, DDX31, TSPAN1, MUC13, METTL4, MAN2B2, RABGAP1L, HBP1, USP28, CACUL1, UBQLN1, NDUFS2, YIPF1, ALS2, MPPE1,
PPFIA1, DPH3, PPP1CA, PAM, DCTN6, MOB4, EIF1AX, GOLGA1, CTBP1, ZC3H14, GATAD2A, SULT4A1, ZNF22, ANKIB1, OPTN, SBNO1, SUPT5H, PDXDC1, RABGGTB, GIN1, TBC1D20, MTMR2, SUGT1, ING4, MITD1,
ZNF3, ESD, EPHB6, ARV1, PACRGL, ZNF384, IFT88, RAB14, LOC100505771, TBC1D8, LOC100130331, MRPL53, NCBP2, RAB5B, INPP4B, BCKDHB, AP1S2, FBXO4, PJVK, BOD1, DLD, ALKBH5, CTNNA1, MAP4K4, RFX3,
PARVA, INAVA, ATP7A, ZBTB1, ADCY7, NBAS, LOC100133091, TMEM209, TBC1D5, DCAF17, ARL2BP, NMT2, ARHGAP21, BSDC1, IFT20, RAP1A, ULK1, PTEN, ADCK2, ALMS1P1, SLC1A1, GZF1, CLP1, HERC2P2, C5orf15,
SNN, UBE3A, TMEM144, KMT5C, KCTD14, LYG1, NEK3, RANBP9, STAT6, IP6K2, SLC9A7, PDGFD, NUPR1, STAMBP, SNORA70, MUS81, FXR1, SHANK2, RPS3A, MORC2, GCC1, SRP68, PTPN2, PBRM1, PSMD9,
CD2AP, SCRN3, PHF1, ARCN1, STAT3, SEC61B, EAPP, EXOC8, ADPRM, DIAPH2, SLC60A1, DIRAS3, PYGL, PIGP, COX4I1, WDR48, GOLPH3L, VCP, UBR3, MCU, UBL3, OXR1, ESCO1, ELL3, TAF9

Study: GSE45042
Link: http://www.ncbi.nlm.nih.gov/geo/query/acc.cgi?acc=GSE45042
